CLIC4 knockdown 96h A549
Homo sapiens, Enrichr library L1000 Kinase and GPCR Perturbations

Set type: genes differentially expressed after knockdown, knockout, mutation or overexpression of the named gene
Resource: https://clue.io/

Up-regulated or higher (300):
RFPL1S, NYX, POU6F1, TSPY1, KCNA10, KLC2, N4BP1, MGAT4C, NFRKB, TEX41, BTRC, KDM6B, HECW1, PRLR, SHOX, TBX4, IQSEC2, ADAM22, OR7E156P, DNAJC4, MGC2889, MED25, FBXW10B, SOCS7, PRPH2,
IL22, ADAM5, MYOZ3, MMP25, RRH, IKZF4, CHRNA10, ARL4D, RPS6KA6, TRPM3, EXOC6B, STEEP1, MMP24, TFIP11, SDK2, USP6, SCN4A, AIPL1, AAK1, RPS14, IFNW1, AFF2, WRNIP1, RHO, ZNF576,
GFM1, JPH2, INE1, GPATCH4, OTUD4, SPAM1, SIGLEC8, MAGEL2, ZNF556, ZFR2, RABGGTA, SBNO1, EPN1, DTX3, TAAR2, CDC73, GRID2, CNOT4, GPR75, INO80B, NCLN, PGK2, CRHR1, LDB1, PCDHB8,
GPR3, ABI2, SNAPC4, FEM1B, KCNJ5, S1PR2, TCP10L, UBC, KCNC2, KCNA2, HPS6, MLNR, KIF17, AMBRA1, MIER2, GPR157, IQSEC3, TRPV5, NUDT7, SPTBN4, LINC01565, LGI2, PDIA2, SIGLEC6, EMX1,
NR6A1, ICAM5, LOC100093698, NPVF, IFT54, PTPRS, CCDC57, STXBP5L, HTR1A, ARVCF, GOLGA6A, AGTR2, SNTB2, GRM1, SNAPC2, PDE4A, PCDH11Y, CFAP46, LINC00474, ZNF8, THRA, ZFYVE9, CPTP, ITGB5, LOC100128640,
TIMM50, USP22, FLJ20712, RUNX2, LHB, KLF17P1, GPR63, DGCR5, CYP2A13, ACOT11, WSCD2, FAM153A, OR11A1, ATP6V0A2, NOS1, H2BC13, ICAM1, KRTAP2-4, HCFC1, LOC284244, ZNF358, ADAM30, PBX2, MAPK11, TRAF2,
BICRA, SAA3P, SIRT4, GRM5, CACNA1E, ATXN8OS, PLAAT2, CACNA1C, RTL10, NPRL3, NHLH1, UBQLN3, ZNF574, DNASE1, CIITA, FAM90A1, ADCYAP1R1, VARS1, PPP5C, CCDC144A, CYP11B2, MARK4, PCDHA6, H3C6, OCLM,
LRRC37BP1, SLC49A3, DLGAP2, C3orf36, RPS24, LOC100272228, CABP5, RPS15, PRKCG, FSHR, SRCAP, NAB2, OR7E19P, FAM182A, AVPR1A, LRFN3, KIF3A, PRKCQ, DOCK5, CRYGA, SSX7, CIC, LRP2BP, NEURL1, MEF2D,
MORC2, MYL10, TAF4, GUCY1A2, OTOR, P2RX2, CLSTN3, IMPG2, CACNG2, CEP41, KRT83, VPS16, DSCR4, CNGB1, OR10J1, TMEM212, PDZD7, F2RL3, POMT2, TRMT9B, CAPN11, DDRGK1, L3MBTL1, TEC, THAP3,
CFAP74, CCDC9, KIAA1654, KIAA1549L, ADGRV1, MAGEB3, ZNF287, LATS1, ANKRD2, RNF185, CPLANE2, CELF3, CCDC87, SLC25A30, JAK3, TSR3, GSTCD, PCDHGB5, GOLGA8G, DCC, TRAF6, TAF6L, HS3ST3B1, SIK2, PVT1,
DDX27, LINC02249, NENF, BCL9, ESS2, SLC19A4P, CACFD1, DRD2, GIGYF2, IVD, ZNF132, CAMKV, DIAPH2-AS1, RNF122, KCNMB2, RNF44, PICK1, PCNX2, MRPL41, MARK2, SMARCD1, RDH8, MYO7A, PAK5, TBL3,
TRMT44, WDR62, TXNRD2, SIPA1L3, TAS2R9, GDAP1L1, PIK3CD, ZNF471, SLC66A1, MTRF1L, CCDC71, MTCL2, WDR26, ZNF205-AS1, ADARB1, GHSR, FLJ11710, PRO2012, BTNL2, RPLP1, THTPA, TAS2R13, ZNF3, TLL2, BAZ2A

Down-regulated or lower (300):
SLC7A5, PAX3, EIF2B5, PCM1, ST8SIA2, ZNF484, MOS, TRBV10-2, IKBKB, U2SURP, GOSR2, PIK3R4, SHQ1, CDC25C, RPL24, PAPOLA, SDHB, IRGC, TRAV8-3, CMA1, PPARA, SMAD9, DUS4L, MUC7, ACKR2,
NMT1, SMARCAL1, ANGPTL7, ERICH1, CUL2, CNGB3, HCRT, GRIN2D, XRCC4, JPT2, RPL7A, NOL12, FAM32A, PPP6R3, H2AP, BCKDHB, MAG, C22orf31, RGR, BCAN, HDAC3, ARIH2, PFN1, TTTY2, PTCH2,
FAM114A2, MCHR1, DBR1, HOXD10, FAM215A, XPNPEP1, PTPN2, CLIC4, PIGA, OPRM1, EIF4G2, APTX, ZBTB14, WDHD1, CCL24, TIA1, DDX49, ENOX2, NUS1P3, CEP192, SUPT20H, CFTR, LBX1, RANBP10, PYGO1,
ANGPT4, PRPF38B, MATR3, ADAMTS8, DLGAP1, VPS45, MAU2, GALK2, HNRNPK, PHLDB1, SPICE1, ZZEF1, EDRF1, FIRRM, RSPH6A, PPP4R2, HNRNPA3P1, TAB1, ACTG1, FKTN, CAPN5, SPATA31C2, NPC1, PIBF1, VAV2,
CDKL5, OR10C1, TSSK1B, PUS7L, KCNK7, C2orf42, ARMC8, IGLV6-57, STAG1, DCAKD, H3C3, SEC23IP, USP12, NACA2, TBP, SNTG2, PRKAG2, RSU1, ZKSCAN5, GTF2E1, ATR, MFN1, LTN1, SOX14, DLX6,
BICDL1, PAPOLB, ICOSLG, OPA1, MTNR1B, KCNN1, POLR2D, IMPACT, YJU2B, POFUT2, SCNN1D, AKAP10, LILRP2, BBS10, AHI1, NEK9, RABL3, TIGD6, CRYBA1, DSN1, AVPR2, ERBB3, IFNA6, GINS3, OR2H2,
VPS53, SSX5, FOXD2, TNKS, CAPN10, CYP2A7P1, CC2D1A, ORC5, CPNE6, SIM2, POU3F4, PANK3, FGF22, OPRL1, PRR16, IL17B, SRBD1, CLTA, PISD, CBFB, HOXB9, FAM204A, MBD2, SQSTM1, GP6,
PPP2R5C, CGGBP1, CDYL, IQCK, RYK, GLRA1, DOCK6, AVL9, ITGB1, MLN, TBC1D29P, SKA1, CEMP1, FAM149B1, ZSCAN32, GTF2F2, TSN, MFAP3, NUP214, CNTN2, H3C1, AMACR, CAAP1, FBXO38, FZD8,
ZSCAN12, OXSR1, SMCHD1, UPF1, PPIL2, WIZ, TRA2B, IGKV1D-8, KLK15, DLG1, PHLPP1, HES2, PRO2964, LMTK1, HMGB1, GPR37L1, CCAR2, GTF2A1, RFC1, AZGP1P1, TEF, RPS20, PSMC3IP, ASAH1, MAPKAPK5-AS1,
HTR7, SLC13A4, ANGEL1, SETDB1, WDR55, BORA, PPIAL4A, TRPC5, PPP2R5A, DIABLO, SBSPON, OSBP2, FUT2, ADRA1D, C22orf46P, TUT7, HCRTR1, BHLHE40, ACAP2, ERI2, SOX10, RPL15, SEC22A, SS18, SLC52A1,
RIOK3, SYNRG, RPL7, MUSK, CENPQ, NOVA2, PLAA, CCNT2, STMN3, SLC16A8, ID2B, OVOL1, TNNI3K, SMIM7, BRF2, WNT1, EIF5, MAP3K7, NRF1, BBS7, HOXB8, IGHG1, MED4, ELAC1, METTL18,
SCLY, HTR7P1, SOCS3, ZNRF4, ABRAXAS2, RAD54L2, NECTIN1, CDKAL1, HSD17B10, HNRNPA3, METTL4, HR44, HBS1L, CYB5R4, SMARCC1, CDC25B, SEMA3B, EIF2S1, VWA1, RECQL4, PKNOX1, PUF60, BBIP1, LY6G6E, ZCCHC4
